# APP

Organism: Homo sapiens
Source: Harmonizome dataset CM4AI KOLF21J CRISPRi Gene Perturbation Atlas
Set type: gene perturbation
Association: gene-gene perturbation associations by differential expression of gene A following perturbation of gene B
Measurement: gene expression by RNA-seq

amyloid beta (A4) precursor protein. This gene encodes a cell surface receptor and transmembrane precursor protein that is cleaved by secretases to form a number of peptides. Some of these peptides are secreted and can bind to the acetyltransferase complex APBB1/TIP60 to promote transcriptional activation, while others form the protein basis of the amyloid plaques found in the brains of patients with Alzheimer disease. In addition, two of the peptides are antimicrobial peptides, having been shown to have bacteriocidal and antifungal activities. Mutations in this gene have been implicated in autosomal dominant Alzheimer disease and cerebroarterial amyloidosis (cerebral amyloid angiopathy). Multiple transcript variants encoding several different isoforms have been found for this gene. [provided by RefSeq, Aug 2014] (NCBI Entrez Gene Database, 351)

Increased expression (229):
TMPRSS11F PLIN4 RSPH6A CD160 GLYAT PKD1L1 UPB1 PEAR1 IL5RA SLC25A41 CCL5 CYP2A13 SERPINA12 CD274 LY86 DNAJC5G USP26 AKR7L MS4A4E OR52H1 ADGRE1 SCN2B ALOX15 FOXR1 KCNJ9
HBB B3GNT9 BFSP2 ACOT12 SULT6B1 GALR3 C2orf78 ASNS SPACA5 MYL4 MUC20 HBZ DSG3 XCL2 SLC30A2 ADH1B ADAD2 GIMAP8 TRPV5 C1orf141 KHDC3L WNT8B MAS1 SIX6 LY6S
CLDN14 VN1R1 ZG16 PKD2L1 TAF9B ABCC11 WDR64 ASB4 MIOX DOK2 BEND2 ST6GALNAC1 GREP1 CFAP90 MYMK CCDC188 GARIN6 ODAPH CGB3 CRAMP1 HAO2 YIPF7 TSPAN8 PRDM7 OVOL3
IL4 IL6 CBLN3 LGALS7B IL12RB1 LIPC PLCXD3 SLC22A10 PDILT NHLRC1 KLRF2 MS4A3 MS4A5 FAM107A IL16 PRG4 STARD6 OOSP1 GTSF1 C6orf118 OR2L5 PLVAP TBC1D26 MR1 NOG
CST1 EBLN1 PIH1D2 THTPA CYP2A6 UGT2B15 KLHL41 SOWAHA RSAD2 CSF3R TSPAN32 PMP2 MORC1 CABP7 TFAP2A NACA2 GFI1B KCNK3 IL21R BPIFB2 XIRP2 GPR61 PENK MOG SLC25A31
PCDH20 PPP1R27 GOLGA8K OR52N4 SCNN1B RBM20 WFDC1 TDRD10 TAF7L ODF1 TMEM138 MCCD1 SAMD7 CRYBA1 TF CPEB1 ANKRD33 CACNG3 ERAP2 CCDC83 SLC51B GRAPL CIB4 AGBL4 ADAM29
CDYL2 PCDHGA12 KRTAP12-1 CEACAM21 TRPM1 GALNT4 RHOJ IRX4 GCM1 POU3F2 NEUROD1 ITIH2 USP34 TXNDC17 PXT1 ZNF141 LRP12 PPFIA3 PRUNE1 CNBP PCDHGB2 H2BC12 L1CAM GLRA1 FILIP1L
AGPS OR2A14 MKNK2 H2AC4 FGFRL1 PRORP SHISA8 SPMIP11 ATP1B1 PIGM BOD1 ARAP1 PLPPR1 GJA9 LCP2 LEP CCNE2 CCDC81 BAG3 GCNT2 PLXDC1 EFCC1 SCO1 UBE2W AMOTL1
LRP8 DRC9 MYH9 CSNK1G1 ZFP62 TOX4 HSD17B4 KIF17 MVP GALNT10 SMIM18 RALA MED13L RNF217 DDX52 TLCD1 DEF6 CUL5 SLC2A10 SLC39A1 C16orf96 RALGAPB MTLN LHFPL5 TMPRSS5
ZNF613 TMEM196 STARD9 FAM184A

Decreased expression (102):
- APP (amyloid beta precursor protein)
- EHD2 (EH domain containing 2)
- SMIM47 (small integral membrane protein 47)
- TRIM73 (tripartite motif containing 73)
- NGF (nerve growth factor)
- C9orf72 (C9orf72-SMCR8 complex subunit)
- MLLT11 (MLLT11 transcription factor 7 cofactor)
- MBTPS1 (membrane bound transcription factor peptidase, site 1)
- TCF24 (transcription factor 24)
- SCRG1 (stimulator of chondrogenesis 1)
- NECAB1 (N-terminal EF-hand calcium binding protein 1)
- BAHCC1 (BAH domain and coiled-coil containing 1)
- DAZAP1 (DAZ associated protein 1)
- VRK3 (VRK serine/threonine kinase 3)
- ATAD2B (ATPase family AAA domain containing 2B)
- PTRH1 (peptidyl-tRNA hydrolase 1 homolog)
- ING4 (inhibitor of growth family member 4)
- C6orf58 (chromosome 6 open reading frame 58)
- CHRND (cholinergic receptor nicotinic delta subunit)
- CIMIP2B (ciliary microtubule inner protein 2B)
- RGPD3 (RANBP2 like and GRIP domain containing 3)
- GNRHR (gonadotropin releasing hormone receptor)
- LRRC63 (leucine rich repeat containing 63)
- IL2RB (interleukin 2 receptor subunit beta)
- POLR2J2 (RNA polymerase II subunit J2)
- XDH (xanthine dehydrogenase)
- ZEB2 (zinc finger E-box binding homeobox 2)
- DDX47 (DEAD-box helicase 47)
- MICAL2 (microtubule associated monooxygenase, calponin and LIM domain containing 2)
- GABRA1 (gamma-aminobutyric acid type A receptor subunit alpha1)
- ZNF816 (zinc finger protein 816)
- COL19A1 (collagen type XIX alpha 1 chain)
- NOXO1 (NADPH oxidase organizer 1)
- NOTO (notochord homeobox)
- VEGFD (vascular endothelial growth factor D)
- BLTP1 (bridge-like lipid transfer protein family member 1)
- MORN5 (MORN repeat containing 5)
- CFAP276 (cilia and flagella associated protein 276)
- SLA (Src like adaptor)
- ZNF7 (zinc finger protein 7)
- PLCZ1 (phospholipase C zeta 1)
- KLK4 (kallikrein related peptidase 4)
- RUNX3 (RUNX family transcription factor 3)
- OCM (oncomodulin)
- RIPPLY2 (ripply transcriptional repressor 2)
- ALOX15B (arachidonate 15-lipoxygenase type B)
- CARMIL3 (capping protein regulator and myosin 1 linker 3)
- ACADL (acyl-CoA dehydrogenase long chain)
- LKAAEAR1 (LKAAEAR motif containing 1)
- GDF6 (growth differentiation factor 6)
- AZU1 (azurocidin 1)
- CACNA2D4 (calcium voltage-gated channel auxiliary subunit alpha2delta 4)
- NELL1 (neural EGFL like 1)
- FANCB (FA complementation group B)
- CRB3 (crumbs cell polarity complex component 3)
- ECI2 (enoyl-CoA delta isomerase 2)
- LY6G5B (lymphocyte antigen 6 family member G5B)
- WDR54 (WD repeat domain 54)
- TMEM230 (transmembrane protein 230)
- CERS3 (ceramide synthase 3)
- AOAH (acyloxyacyl hydrolase)
- C6orf141 (chromosome 6 open reading frame 141)
- PRKCG (protein kinase C gamma)
- MYO18A (myosin XVIIIA)
- TPX2 (TPX2 microtubule nucleation factor)
- PRRC2A (proline rich coiled-coil 2A)
- NLRX1 (NLR family member X1)
- PSMD11 (proteasome 26S subunit, non-ATPase 11)
- GPALPP1 (GPALPP motifs containing 1)
- COPS6 (COP9 signalosome subunit 6)
- AIF1 (allograft inflammatory factor 1)
- NOD2 (nucleotide binding oligomerization domain containing 2)
- IFI16 (interferon gamma inducible protein 16)
- ACER3 (alkaline ceramidase 3)
- LIPI (lipase I)
- SLC25A38 (solute carrier family 25 member 38)
- ZNF408 (zinc finger protein 408)
- MBIP (MAP3K12 binding inhibitory protein 1)
- ZNF593 (zinc finger protein 593)
- SLC35A4 (solute carrier family 35 member A4)
- SPTBN4 (spectrin beta, non-erythrocytic 4)
- SP140L (SP140 like nuclear body protein)
- NUTM1 (NUT midline carcinoma family member 1)
- IAPP (islet amyloid polypeptide)
- DDR2 (discoidin domain receptor tyrosine kinase 2)
- CCDC68 (coiled-coil domain containing 68)
- FDXR (ferredoxin reductase)
- C1orf56 (chromosome 1 open reading frame 56)
- RXRB (retinoid X receptor beta)
- ATXN2L (ataxin 2 like)
- PIWIL2 (piwi like RNA-mediated gene silencing 2)
- LEAP2 (liver enriched antimicrobial peptide 2)
- OLFM3 (olfactomedin 3)
- WHAMM (WASP homolog associated with actin, golgi membranes and microtubules)
- SYF2 (SYF2 pre-mRNA splicing factor)
- TULP1 (TUB like protein 1)
- MICOS10 (mitochondrial contact site and cristae organizing system subunit 10)
- TSPAN18 (tetraspanin 18)
- POLN (DNA polymerase nu)
- STEAP1B (STEAP family member 1B)
- PSMB3 (proteasome 20S subunit beta 3)
- MITD1 (microtubule interacting and trafficking domain containing 1)
